Organism: Mus musculus
Source: Enrichr library RNAseq Automatic GEO Signatures Mouse
Set type: genes differentially expressed between conditions of a GEO RNA-seq study

Up-regulated or higher (250):
Fbxl12, Tnfaip3, Exosc4, Nfic, Sema4c, Gadd45g, Cttnbp2, Kcnh2, Tbxa2r, Ptprs, H3c4, Msl3l2, Kcnk5, Apln, Pitpnc1, H3f3b, Atp2a1, H4c1, Chpf, Dach1, Igf1, Tmem252, Nfkbib, Bmper, Shank3,
Fjx1, H3c7, Slc25a1, Fbxl8, Gm18222, Arrdc2, Dbn1, Klf4, Mex3d, Gpcpd1, Sla, Arrdc3, Mettl23, Olfml3, Aatk, Zfp628, Nrep, Btla, Pdgfa, Tle5, Igsf8, Radil, Adamtsl5, Loxl1, Cox18,
Srebf2, Foxf1, Col6a3, Rpl27a, Tpst2, Esrra, Col1a1, Ar, Selenoh, Bcar1, Hlx, Ube2j2, A730049H05Rik, Tcim, Gpr171, Zfp865, Bmyc, Sik1, Pmp22, H2bc8, Scube2, Pgls, Fam163b, Tcap, Gm15737,
Plscr3, Cic, H1f4, H1f2, Col6a2, Myo10, Rps10, Gfra2, Snrpc, Csrnp1, Ehmt2, Il1a, Coxfa4l2, Sema3b, Akt1s1, Megf8, 2300009A05Rik, Colq, Cerk, Uqcrq, Chst2, Mif, Snrpb, Cldn5, Gask1b,
G0s2, Ch25h, Sec61g, Bbc3, Efr3b, Smad6, Irs2, Irf2bpl, H4c14, Aph1a, Prss12, Scaf1, H1f0, Mxra8, Adm, Tapbp, Lcmt2, Zfp787, Dnajb13, Ccdc107, Klrd1, Junb, Sod3, Atp13a2, Map1s,
Epn1, Nol3, Gipc1, Nfkbia, Ppp2r3d, Mrps28, Pilrb1, Dll1, Klf2, Mpst, Trib2, Dohh, Sdc3, Eva1b, Gm3052, Gyg1, Zfp219, Il3ra, Dhx34, Tgfbr3l, Rbck1, Cenpb, H4c9, Arl4d, Bola1,
Tmem88, Fbxo5, Carns1, Klhl36, Med16, H4c4, Nrgn, Ppdpf, Nfkbil1, N4bp3, Tmem259, 4930431P19Rik, Kif26a, Sspn, Sec61b, H4c16, H2bc6, H2bc12, Dusp8, Egr3, Ptprcap, Ptp4a3, Arf5, Slc35b2, Ier2,
Spry1, Thap7, Nrxn1, Hspg2, Ptpn22, Wnt7a, Txnip, Nrarp, Rbm38, Mrc2, Tril, Jun, Grcc10, Gtpbp6, Rhob, Col13a1, H2bc24, Csf2ra, Ncaph, Lrp10, Wsb1, Bmp6, Itpripl2, Wnt10b, Emid1,
Yif1b, C1qtnf2, Cish, AC109138.1, TAZ, Cited2, H2ac15, Col18a1, Dusp1, Sphkap, Gna14, Ddit4, Cirbp, Sf3b5, H1f3, Trim11, Shkbp1, Faap100, Ncdn, Jak3, Kcnc3, Pik3r2, Kdm6b, Scarf2, H4c12,
Klf3, Zbtb22, Misp3, Fam43a, H2ac20, Scarf1, Klhl26, Col3a1, Gpx1, Ms4a6b, Id1, Ccdc9b, Fpgs, Gstm5, Pdap1, Akap12, Tcf3, Gstm4, H3c1, Fscn1, Mtln, H2bc7, Ier5l, H4c18, Trmt112

Down-regulated or lower (249):
Abcc5, Adgra3, Aftph, Agap1, Ahctf1, Ahsa2, Alas2, Alms1, Amd1, Amer1, Anxa11, Arhgap24, Arhgap29, Ash1l, Bnc1, Atp2b2, Atp2c1, Bcorl1, Bdp1, Brpf3, Bst1, Btbd7, C2, Calcrl, Camsap1,
Camsap2, Cbr2, Ccr1, Cct3, Cd209a, Cep350, Cflar, Chordc1, Clec1a, Clec9a, Clk1, Cmklr1, Cnot4, Coro2b, Crybg3, Cul1, Cyp2b10, Cyp39a1, Cyp3a13, D830030K20Rik, Dcaf1, Dcx, Ddi2, Dennd2c, Desi2,
Dnaja1, Dnajc3, Dusp11, Efna1, Eml5, Emsy, Epb41l4b, Epc1, Erbb3, Esr2, Fam13a, Fam199x, Farp2, Fcrl6, Fgd5, Fkbp4, Flrt1, Fmod, Fnbp1l, Foxk2, Fsd1l, Fxr1, Fzd3, Gapvd1, Glce,
Gm10277, Gm12229, Gm12795, Gm15429, Gm15459, Gm16165, Gm17409, Gm26920, Gm28036, Gm44063, Gm5157, Gm7707, Gm8176, Gm8719, Gnao1, Gpbp1, Gprasp1, Grin2d, H6pd, Hbb-bs, Hbb-bt, Hdac4, Heatr5a, Hltf, Hnrnpll,
Hsp90aa1, Hsp90ab1, Hsp90b1, Hspa4l, Hspa8, Hspb1, Hsph1, Hyou1, Ift140, Igf1r, Igha, Ighg1, Ighg2b, Ighg2c, Ighg3, Igkc, Igkv4-70, Igkv5-48, Igkv6-15, Igkv8-24, Igkv8-30, Il6ra, Ip6k1, Irs1, Jade1,
Jag1, Jchain, Kat6a, Katnip, Kcnj2, Kcnk2, Kif24, Klhl24, Knop1, Kyat3, Lcor, Lin52, Liph, Sap25, Lrig3, Lrrk1, Lrrtm2, Luc7l3, Marf1, Med13l, Mga, Mia2, Mier1, Mis12, Mob2,
Mpdz, Msantd2, Msln, Mst1r, Mtfr2, Muc16, Mxi1, Myb, Myo5c, Myzap, N4bp1, N4bp2, Ngef, Nkd2, Nmt2, Npepps, Otud3, P4ha1, Pabpn1l, Papola, Pde10a, Pde7a, Pdzd7, Pgm2l1, Phf3,
Phip, Pkhd1l1, Plxnb1, Pop5, Prdm15, Prdm2, Prickle1, Prss48, Ptges3, Ptpn13, Rab11fip1, Rab3ip, Rab6b, Rasa1, Rasgef1a, Rassf9, Rbm33, Rc3h1, Rec114, Rictor, Rmnd5a, Rock2, Sbno1, Sec16a, Setd7,
Sfpq, Sft2d1, Slc38a2, Slc5a3, Smc3, Smpd3, Smurf2, Snx27, Snx33, Spaca6, Ssx2ip, St13, St3gal6, Stag1, Stip1, Stk35, Swt1, Tasor, Tent4b, Tent5c, Tgfa, Tmem170b, Tmem33, Tmt1a3, Tnfsf14,
Tnfsf18, Traf1, Tsc1, Tshz3, Ttll4, Txlng, Uap1, Ubn2, Upk3b, Uso1, Usp31, Vps54, Xkr6, Zbed6, Zbtb44, Zc3h11a, Zc3h12c, Zfp106, Zfp180, Zfp451, Zfp608, Zfp7, Zfp715, Zmym1

Gene list: Intra-Tracheal Instillation Particulate Matter GSE132572 1
Study: GSE132572
